Gene list: Dnmt3a Cortex knockout GSE58261
Species: Mus musculus
Database: Enrichr library RNA-Seq Disease Gene and Drug Signatures from GEO
Study: GSE58261
Set type: genes differentially expressed between conditions of a GEO RNA-seq study
Resource: http://www.ncbi.nlm.nih.gov/geo/

Up-regulated or higher (497):
4930447C04Rik, 6430548M08Rik, Abcc4, Abhd3, Abhd8, Acer2, Ca10, Adap1, Adarb1, Adipor2, Adra2a, Afap1l1, Aff1, Agap2, AI464131, AI593442, AI837181, Aifm3, Alad, Aldh1a1, Aldh1l1, Aldoc, Amt, Ankrd33b, Ankrd34c,
Aox4, Ap2s1, Apln, Aplp1, Apod, Apoe, Arc, Arhgef25, Arpp19, Asic2, Nat8l, Astn2, Atp10a, Atp1a1, Atp1a2, Atp1b2, Atp2b2, Atp6v1g1, Atxn7l3, B4galnt1, B4galnt4, B4galt2, BC002163, Bhlhe40, Bloc1s6,
Bmp1, Bod1, Bok, Brinp1, Brsk2, C130074G19Rik, Ca4, Cab39l, Cabp1, Cacnb3, Camk2a, Camk2g, Camk2n1, Camk2n2, Camkk2, Camta2, Cbln2, Cbx3-ps6, Ccdc3, Ccdc92b, Cck, Ccne1, Cd34, Cdc42se2, Cdk16,
Cdk5r2, Cdkn1a, Cebpa, Cep128, Cerk, Chga, Chmp6, Chrd, Chrdl1, Chrna4, Cirbp, Ckb, Clstn1, Coch, Col24a1, Col6a1, Col6a4, Col9a2, Cox4i1, Cox6a2, Cplx1, Cplx2, Cplx3, Cpne9, Crb2,
Creg1, Crhbp, Cryab, Csrp1, Cst3, Ctps1, Cux1, Cux2, Cxcl14, Cyp2d22, Cyth2, Dact1, Dact2, Dgkz, Dio2, Dlgap3, Dok7, Dusp6, Epop, Eef2k, Efhd2, Egr1, Eif3j2, Elovl5, Enpp2,
Epb41l5, Eps8l1, Esco1, Extl3, Ezr, Fam107a, Fam131b, Fam53b, Fbxo31, Fgfr3, Fhl2, Fhod3, Fjx1, Fkbp5, Fndc5, Fos, Foxo3, Foxo6, Frmd6, Fth1, Fuca1, Fzd10, Fzd4, Gabrd, Galnt1,
Galnt15, Gas6, Gdf10, Gfod1, Gfra2, Ggt7, Gjb6, Gm10221, Gm10275, Atp6-ps, Uba52rt, Gm13456, Gm15542, Gm20431, Mtrnr2l7, Mid1-ps1, Gm28043, GM28048, Gm28438, Gm28661, Gm29216, Wdr97, Gm4202, Gm45140, Gm6123,
Rps7-ps3, Gm7334, Gm9531, Gm9843, Gng10, Gpcpd1, Gpd1, Gpnmb, Gpr153, Gpsm2, Gpt2, Greb1l, Grin2c, Gsg1l, Gstz1, H2-D1, Habp4, Hba-a2, Hcn2, Hdhd3, Herpud1, Hif3a, Hlf, Hr, Hrh3,
Htra1, Id2, Ifnar1, Ifrd1, Igfbp2, Igfbp3, Igfbp6, Igfn1, Il11ra1, Inka2, Insig1, Itpk1, Jdp2, Jph3, Jun, Junb, Kalrn, Kcnab3, Kcnh1, Kcnh3, Kcnj11, Kcnj4, Kcnk1, Kcns1, Kctd1,
Kirrel2, Klc2, Klf13, Klf15, Klf9, Klhl34, Krt12, Lamp5, Laptm4b, Lgi3, LHFP, Limd2, Lingo1, Lpcat4, Lrrc58, Lrrc75a, Lrrc8a, Ly75, Lypd6, Lzts1, Mamld1, Map3k6, Mapk4, Mertk, Mfap1a,
Mfge8, Mfsd2a, Mgat5b, Mgp, Mid1, Mras, Mroh7, Mrtfa, mt-Atp6, mt-Atp8, mt-Co1, mt-Co2, mt-Co3, mt-Cytb, mt-Nd1, mt-Nd2, mt-Nd3, mt-Nd4, mt-Nd4l, mt-Nd5, mt-Nd6, Mt1, Mt2, Mthfd1l, Mthfr,
Mxd4, Mxi1, Myh7b, Myo5c, Myrip, Naaa, Natd1, Nbn, Ndufa2, Ndufb9, Necab3, Net1, Neurod2, Nfic, Ngef, Nherf1, Npcd, Nptx1, Nptx2, Nptxr, Npy, Nr4a1, Nrgn, Nrn1, Nrsn1,
Ntng2, Olfm1, Olfm2, Osbp2, Osbpl1a, Osbpl5, Pacsin3, Palm, Pamr1, Paqr8, Patj, Pcdhga12, Pcdhga8, Pcdhgc3, Pcna-ps2, Pcsk2, Pdcd5, Pdlim1, Pdp1, Pdyn, Pdzd7, Per1, Phospho1, Pik3r1, Pink1,
Pip4k2c, Pip5k1c, Pitpnm2, Pitpnm3, Pla2g4e, Pla2g7, Plcb4, Plch2, Plekhg1, Plekhg5, Plekhm2, Plxnd1, Pmepa1, Pnpla2, Pou3f1, Ppm1m, Ppp1r3c, Ppp1r3g, Prkar1b, Prkcd, Prmt8, Prodh, Prr16, Prss23, Prss56,
Psd, Psmb10, Ptn, Ptpn3, Pvalb, Pygm, Qdpr, Qsox1, Rab15, Rapgef1, Rasgef1c, Rasl11b, Rassf3, Rbfox3, Rbm3, Rbpj, Rec8, Relt, Rgs12, Rgs6, Rhob, Rhou, Rin2, Riok3, Rlbp1,
Rnasek, Rnf169, Rnf2, Rnf41, Robo3, Rora, Rorb, Rpl10, Rpl14, Rpl28, Rpl29, Rplp0, Rplp1, Rps12-ps3, Rps13-ps2, Rps14, Rps4l, Rtn4r, Rtn4rl1, S100b, Scara3, Scn1b, Scp2, Scrg1, Scrt1,
Scube1, Sdc4, Selenop, Selenow, Sema3b, Sema7a, Serpinb8, Sgk1, Sgms1, Shisa4, Slc17a7, Slc25a23, Slc2a1, Slc30a3, Slc60a1, Slc7a5, Slc9a5, Smim3, Smox, Smtn, Sncb, Sowaha, Spata2l, Spns2, Spsb1,
Sst, St3gal5, Stard8, Stk32c, Stpg1, Stx1a, Sult1a1, Sult4a1, Sun1, Synpo, Synpo2, Syt12, Syt13, Syt2, Tbc1d30, Tfdp2, Thbs4, Them6, Thrsp, Timp3, Timp4, Tiparp, Tle3, Tle5, Tmem132d,
Tmem145, Tmem215, Tmem254, Tmem44, Tmem59l, Tmem65, Tmod1, Tom1, Tpst2, Tpt1-ps3, Trf, Tril, Trim66, Trnp1, Trpc3, Tsc22d3, Tsc22d4, Tspan14, Tspan33, Tspan5, Tspoap1, Ttc9b, Ttr, Ttyh1,
Ttyh3, Txnip, Tyro3, Uri1, Usp2, Vamp1, Vcan, Vip, Vipr1, Vsig2, Vwa5b2, Wdfy1, Wnt4, Wnt9a, Xlr3b, Xlr4b, Zdhhc8, Zfp385a, Zbtb47, Zmat2, Zmat4, Zmiz2, Zyx

Down-regulated or lower (496):
Nav1, Atp5f1b, Ptprn2, Herc1, Ipo7, Ptgds, Efnb3, Gramd1b, Usp34, Tpi1, Eif4a2, Slc1a2, Lsamp, Prepl, Ryr2, Anks1b, Plp1, Tulp4, Ttll7, Hsph1, Fasn, Ranbp2, Gnaq, Pgrmc1, Rbfox2,
Ppp3cb, Serpini1, Pgm2l1, Lrp1, Nrcam, Enpp5, Kifap3, Mprip, Scn3b, Gaa, Macf1, Slc25a4, Ankrd17, Syt11, Dync1h1, Hnrnpa2b1, Phactr1, Nap1l5, Nlgn3, Prpf8, Myh10, Rtn3, Syt1, Atxn7l3b, Pde1a,
Gpm6a, Atp6v0a1, Enc1, Timp2, Nnat, Unc80, Tmod2, Grin2b, Eif4g1, Gm7336, Map4k4, Dgkb, Rgs7bp, Purb, Ncam1, Stxbp1, Napb, Matr3, Ccn3, Nisch, Psap, Crym, Ddb1, Ids, Huwe1,
Epb41l1, Reep5, Pcdh10, Slc25a3, Nedd4, Eps15, Atp1a3, Klc1, Abr, Pfkp, Slc25a22, Reln, Wdr6, Clasp2, Eno1, Gls, Map1b, Ywhaq, Sv2b, Cdkl5, Gnl3l, Aco2, Nrxn1, Ddx5, Bmpr2,
Mapk10, Nktr, Caln1, Vdac1, Hspa8, Rad23b, Cnr1, Cdc42bpa, Tubb2b, Apba1, Prkcg, Gabra1, Cacna1e, Pja2, Chl1, Hnrnpk, Dclk1, Abat, Oxct1, Celf1, Atp6v1a, Pafah1b1, Mdh1, Birc6, Zyg11b,
Ddx17, Dcaf7, Rnf14, Syn2, Sdha, Pls3, Ncald, Rasgrp1, Actb, Gnal, Clstn3, Plxna1, Dnm1, Zcchc18, Bsn, Chd3, Plppr4, Maged1, Hspa4l, Gmfb, Fam168b, Hpcal4, Peg3, Pde10a, Tmx4,
Pde2a, Kif1a, Ralgapa1, Gng7, Impact, Tuba1a, Zwint, Oga, Dpysl3, Snhg11, Rtn1, Dock4, Rabgap1l, Dpp6, Wdr7, Trp53bp1, Cd47, Astn1, Tcaf1, Gm17131, Mapre2, Cadm1, Pclo, Ap2b1, Atp2c1,
Cds2, GM15662, Hnrnpu, Scn2a, Mapk8ip3, Lars2, Ywhag, Hivep2, Tnik, Tubb2a, Hspa12a, Pea15a, Ppp1r9a, Diras2, Ppp2r1a, Fut9, Kif21b, Camkv, Ppm1e, Vcp, Zbtb20, Epha5, Atp8a1, Pcdh17, Actr2,
Gria1, Chgb, Sipa1l1, Celf2, Spock2, Rgs5, Ncdn, Nckap1, Mobp, Dmxl2, Nedd4l, Atp2b1, Bzw1, Serinc1, Ap2m1, Map1a, Atp6v1b2, Rock2, Gnas, Sorl1, Akap5, Arpp21, Aff4, Disp2, Sf3b1,
Epm2aip1, Eef2, Sparcl1, Zeb2, Dynll2, Castor2, Rsrp1, Atrn, Kmt2a, Rab6b, Eif4g2, Gdi1, Dnaja1, Snap91, Pkm, Ubb, Mical2, Eef1a1, Basp1, Gria2, Nell2, Aldoa, Cadm2, Mmd, Dnajc5,
Rab6a, Ncan, Ndrg4, Ogt, Psd3, Hsp90aa1, Srgap3, Necab1, Celf5, Scai, Fry, Cyfip2, Camk4, Hsp90b1, Ip6k1, Hap1, Osbpl8, Nucleolin, Gabbr1, Sv2a, Tenm2, Dnm3, Aak1, Zfr, Prnp,
Thra, Hspa5, Copa, Nsd1, Mbnl2, Cnp, Glg1, Ubc, Fnbp1l, Tro, Usp9x, Gm42927, Pcnx1, Secisbp2l, Olig1, Ppp3ca, Tmem245, Sptbn1, Ywhaz, Celsr2, Ddx6, Uhmk1, Caprin1, Snrnp70, Kif3a,
Dnmt3a, Pnma8b, Snca, Slc38a1, Map2k4, Akap11, Kidins220, Sptan1, Trio, Ddn, Traf3, Slc6a1, Cyria, Nfasc, Herc2, Srrm2, Ank2, Myt1l, Meis2, Uba1, Calm3, Calm1, Slc1a3, Cadm3, Rab3c,
Wdfy3, Hmgcs1, Adgrl1, Gpr26, Gap43, Hectd4, Syne1, Akt3, Tmem72, Dpysl2, Cdk14, Dock9, Son, Kif5c, Ndn, Oxr1, Akap6, Syngr1, Camk2b, Lonrf2, Scd2, Arf3, Gabrb1, Nopchap1, Ywhab,
Prrc2c, Selenot, Ptprd, Smg1, Zmat3, App, Stmn2, Homer1, Cltc, Kif21a, Arhgap26, Prkar1a, Chd5, Atp5f1a, St6galnac5, Dlg2, Taok1, Grm5, Eno2, Marcks, Adcy5, Gprasp1, Dnajc6, Sort1, Atp1b1,
Cntnap1, Opcml, Gpm6b, Nbea, Gsk3b, Ptprz1, Cpne6, Unc13a, Ttc3, Shank2, Ank3, Lpgat1, Tppp, Trim37, Pkia, Sez6l, Trrap, L1cam, Map2, Slc4a4, Hmgcr, Ywhae, Ylpm1, Sfpq, Chn1,
Hnrnpul2, Klhl9, Nsf, Gria3, Ahi1, Jph4, Itm2c, Stx1b, Gnao1, Gabrb3, Gas7, Pi4ka, Tuba1b, Pkp4, Mapt, Lypd1, Cpe, Itsn1, Gad2, Tmem178b, Myo5a, Pde4dip, Scn8a, Slc7a14, Mycbp2,
Synj1, Add1, Cntn1, Reps2, Pld3, Dzank1, Tnr, Alcam, Dst, Ubr4, Eif3a, Tmem130, Spag9, Ntrk2, Smim13, Tspyl4, Adcy1, Ctnnb1, Itpr1, Gabrb2, Gda, Atp2a2, Kcnq2, Prrc2a, Actg1,
Tanc2, Frrs1l, Rap1gap, Ube3a, Slc4a10, Calr, Hspa4, Morf4l1, Hsp90ab1, Mbp, Etnk1, Cbx5, Slc6a17, Slc22a17, Atp2b4, Ptprs, G3bp2, Prkacb, Atrx, Nsg2, Sh3gl2, Tcf4, Gabra2, Tomm70a, Dctn1,
Prrc2b, Cadps, Trim9, Mapk1, Mtpn, Sez6, Map4, Dbn1, Pfn2, Flna, Htt, Epha4, Canx, Gpi1, Rtn4, Kif5a, Kif1b, Prkce, Csnk1a1, Akap9, Ntrk3
